# TLK1

Organism: Homo sapiens
Source: CM4AI KOLF21J CRISPRi Gene Perturbation Atlas, Harmonizome

Up-regulated genes (217):
RTL9, FRK, RPL7, XCR1, P4HA1, MLC1, SRSF10, CEACAM16, BTBD19, SPINT3, PCDHGB3, NT5C1B, FAM216B, NME1, SRPX2, PRSS37, GPR85, KLK11, PBX2, AREG, EVI2A, ITGAM, ALX4, STAP1, PRELP,
PCDHGB4, CFI, CXCR2, POU1F1, ZAP70, FGL2, HLF, GDA, CD209, ADTRP, CCL25, STAB1, NETO2, PCDHGB2, CEP89, LMBRD1, ARMCX5-GPRASP2, SLC38A3, TMEM86A, SRGN, FBXO40, CORO1B, OR51L1, KLRF2, MTMR4,
CYP3A4, SPTLC2, NMI, DEFB124, UBAP2, C5AR2, KIZ, SIGLEC15, DES, TAX1BP3, TEX12, TNIP3, CPHXL2, C1QTNF12, MEP1A, C10orf53, BPIFC, B4GALNT1, PRSS38, WNT7B, PCDHGA9, COX6A2, RNASE11, LRIG1, RBM24,
RASAL3, NPAS4, MGAM2, PPP1R14C, PTPN22, BICC1, CARD6, ZC3H8, KSR1, RP1, LOC124903317, SCMH1, LIPK, NT5C1A, FAM107A, MISP, CRIPTO, IP6K3, MPC2, IL4I1, TPPP, FOXA2, OR1D2, CDO1, S100G,
LMX1B, BAP1, EDEM1, CDKN2B, GPR101, CSMD3, RBP4, ZNF285, NUDCD2, P2RX6, GCOM1, FOXS1, OR2A1, C2orf15, SLIT1, IL40, NDST4, CPZ, DCN, LAMP5, GPI, DEFA5, KDSR, RNASET2, MS4A12,
ALDH8A1, TMEM150B, TGM6, IFIT1B, GPR180, AJM1, POU3F2, LY6H, CLEC19A, CRYBB2, URAD, SYCP2, PATE2, BIRC3, ST6GALNAC2, SMLR1, CDYL2, TRAPPC2L, TMIE, NFE2L1, ILKAP, TLR7, TWNK, TTLL4, RAB40AL,
RASA4, GPR151, CFP, CCDC39, TOR1A, OTUD5, DCUN1D3, CFAP97D2, ZYX, PNOC, TRAPPC13, CYP2E1, RGPD4, SERPINB7, CBX6, PLVAP, NFE2, TNR, MUC17, SPATA31H1, DRD5, LRRC15, FAM180B, PLGLB1, PSKH2,
GRIA2, EWSR1, HSD17B13, OTUD4, ELOVL2, MUC20, GALNT5, SLC22A11, CALML5, SIAE, COL20A1, GOLGA8R, TEX38, PPP1R27, NAP1L4, HLA-DMB, TUBB2A, MRPL19, ARHGAP29, PTK6, BHLHE40, PSG3, HLA-DPA1, PGBDF, IFIT2,
CPA3, GHRH, HAMP, LGMN, ZDHHC9, CFAP99, UPB1, CAVIN2, NPIPA6, CCNL1, CER1, ENTHD1, ZMYND11, ZNF831, KCNE1, CLCNKB, CFAP45
